Organism: Homo sapiens
Source: CM4AI KOLF21J CRISPRi Gene Perturbation Atlas, Harmonizome

Up-regulated genes (259):
RAG1, CDKN2A, ZNF662, FAM167A, SMIM22, TBX15, CTAGE9, NTSR1, GDF6, CHRNB3, TRPV3, TMPRSS5, CCDC194, KIF12, CEP20, TTC9B, ZNF705D, SNCA, GBP7, CHRNA9, MYL10, CD96, BGLAP, WNT9B, SYTL4,
FABP12, SIGLEC9, PAPOLG, MMD2, PRAP1, OR2B6, DEFB131B, HES3, OR2A1, TMEM273, PADI1, C7orf57, RXFP2, PIGS, TMEM221, ACKR1, MIF, TMEM272, WNT5A, CCDC38, MYH1, TM4SF20, VCAM1, AKR7A3, PPP1R3A,
PRSS22, DENND4A, CHD5, C3orf49, ITGB7, SPTA1, ZNF835, DTHD1, MARCOL, KCNK7, ZNF107, STS, HORMAD1, AQP10, RAB38, MYH15, ORC4, BRINP3, TSPAN19, SHISA8, RPL23, EHF, TDRD9, SHOX, CFAP45,
C8orf48, GATA3, CX3CL1, KISS1R, RASGRP4, PCDHB9, RNF112, EPHA3, PLXDC1, UFSP1, EFCAB9, CTXN3, SMPD1, HGD, SLC49A3, ADAP2, PSD, ESR1, RIT1, ANXA7, GRAP, DENND1C, TNFRSF9, SPAM1, LAYN,
MME, IQCJ, ZNF792, TRPM2, SLC38A11, SLITRK3, PTGER2, SELENOT, KCNA6, RSPO3, KLK11, OR5BS1, ANGPTL7, OR51I2, OR56A4, PRG2, GPAT2, OR2H2, ZNF285, MEOX2, SLC26A4, CSMD3, TIGD3, MINAR2, RHPN2,
ZNF287, UBIAD1, TMEM217, IQCN, PCDHGA9, KLF5, SEMA7A, FOXJ1, C9orf43, SIX1, CDH24, SAP30L, OSGIN1, TMPRSS11D, PAX3, MAGEB1, SPACA6, NCMAP, FRS3, KCNK2, PGLYRP1, AOC1, LMNTD2, CFAP95, PRODH,
PCSK1, CD70, C6orf52, FBP2, BATF2, ICAM4, OR2A25, EFHB, LAMA4, TOMM34, CTC1, CPED1, OR1L6, RNF145, A1CF, USP46, TFCP2L1, MARCKSL1, ADAM12, PYDC1, LYVE1, EARS2, CYTL1, CLDN22, ATF1,
TBC1D3L, LONRF1, CAV1, SCYL2, PRICKLE4, FGFBP1, TBX1, CEBPE, BCO1, MYO16, CAMK2A, GFI1, LAIR1, FAM186A, APOBEC4, C10orf105, NIPAL4, WNT8B, HAO2, SPMIP10, EPCIP, ZFP57, SUPT20HL2, CELA3B, HIGD1C,
INSL6, SULT2A1, PRSS50, HCRTR2, SETD7, RHNO1, ARHGEF4, LCNL1, OR4D1, ZAR1L, NXPH4, GPR26, BBS1, CMTM2, GOLGA8R, CYP2F1, GLIPR1L2, C3, SMIM31, B4GALNT4, CHRM1, IRX1, EMCN, PEX12, PCMTD1,
CTBP2, NCR2, TRANK1, TSSK3, PDYN, HLA-DMB, INKA1, IRGM, SERPINE1, ADRA2A, LOXHD1, GPR149, PYGM, GBX2, PABPC4L, ZBED6, RAD9B, RPL18, IKBKG, ZNF540, HPCAL4, AMN, KCNH3, LBHD1, MIOX,
RHCG, VWA7, LY96, COMTD1, MC1R, MRPS35, DNAJA2, IZUMO1, GP1BA

Silenced gene: ETFRF1
